# Yersinia enterocolitica_mouse_bone marrow-derived macrophages_GDS1465_microbe:31

Organism: Mus musculus
Source: Enrichr library Microbe Perturbations from GEO
Set type: genes differentially expressed after infection
Resource: http://www.ncbi.nlm.nih.gov/geo/

Up-regulated or higher (267):
Hmga1b, C5ar1, 1200016E24RIK, Fbxw11, Dusp1, Zfp940, Hk2, Sgk1, Ang, Cd74, Laptm5, Ubc, Mapkapk2, Tnfrsf1b, Pask, Il17a, Olr1, Jund, Srgn, Oser1, Smim3, Cmpk2, Chka, Ccl5, Krt25,
Pabpc1, Bcl2a1a, Tnfsf9, Peli1, Mir155, Lce1l, Tnfaip2, Glipr1, Clu, Atf3, Aimp2, Arid5a, Irf1, Smcp, Lcp2, Slamf7, Ier2, Rhob, Sec24b, Kcna3, Socs3, Trim25, Ptgs2, Xcl1, 2310033P09Rik,
Anxa5, Trim30d, Stk40, Il17ra, Cdiptos, Cacng4, Cflar, Mapk6, Tnf, Rilpl2, Noct, Cd274, Atrip, Nlrp3, Ccl12, Cd33, Clec4e, Il1a, Ifit2, Cpa1, Slc11a2, Pmp22, Smox, Sqstm1, Nfkbia,
Erdr1x, Hcar2, Ccl9, Sbds, Arhgdia, Ccl2, Metrnl, Ktn1, Vps18, Cacna1b, Pim1, Txnrd1, Bhlhe40, Isg15, Il1b, Arl4c, Zc3h12c, 5430421N21RIK, Batf2, Slc25a37, Nt5c3, Egr1, Slfn2, Mx2, Tubb6,
Cxcl1, Itga5, Rgl1, Edar, Ppp1r10, Apoa4, Gadd45b, Marchf5, Pim3, Zfp36, Tuba1c, Ifit1, Mafk, Mt3, Ctsl, Polr2g, Itprid2, Ptms, Zc3h12a, Ifnb1, H2-Aa, GM11237, Eif4a1, Ifrd1, Parp14,
Basp1, Pcna, 1700123K08Rik, Plaur, Litaf, Ppp1r15a, Rcbtb1, Plin2, Gm13363, Bcl10, Cd68, Niban2, A630072M18Rik, Itpkb, Cxcl2, Hsp90aa1, Sh2d2a, Id2, Tiparp, Krt20, Atoh8, Slc7a11, Ccl7, Sdc4, Gm9905,
Cd86, Il1rn, Fem1b, Rel, Tgif1, Plek, Gem, Cd83, Nfkbiz, Slc3a2, Zfand5, Mdm2, Mmp13, Mink1, Daxx, Esd, Osgin2, Irf7, Etv3, Klf6, Rars1, Phlda1, Ets2, Cpeb4, Irf8,
Plekho2, Hsp90ab1, Rab12, Rraga, Sf3b4, Gpnmb, Gzmf, Il6, Wsb1, Pkm, Rcan1, Skil, Plau, Il10, Cd44, Tnfrsf12a, Snrpn, Nfil3, Map4k3, Ccrl2, Ccdc92, Lilrb4a, Tnfaip3, Esm1, Cd180,
Map2k3, Rgs1, Maff, Ppp1r15b, Clec4d, Cdkn1a, Nfkbib, Marcksl1, Edn1, Ifih1, Oas3, Ralgds, Fbxw8, Dnajb4, 1700029F12Rik, Hmox1, Ifi205, Rnd3, Oasl1, Lgals3, Ptger4, Serpinb2, Rack1, Ccl3, Hilpda,
Rsad2, Sowahc, Ifit3, Ccnl1, Ctsd, Cdt1, Vps37b, Fcgbp, Card19, Gm16374, Gm9706, Mx1, Plk2, Atp6v1a, 3930401B19Rik, Pi4k2a, C78513, Inhba, Junb, Kpna3, Tprn, Ccl4, F3, Nfkb1, Pde1b,
Plk3, BC094435, Cited2, Slc15a3, Slc23a2, Rabgef1, Cd14, Macroh2a2, E430024C06RIK, Il15, C9orf72, Kdm5b, Ier3, Slc38a1, Trim30a, Hal, Clic4

Down-regulated or lower (333):
Cyth1, Fkbp2, Rps27l, C3, Rps15a, Cops9, Cycs, Calm2, Ythdf2, Ciao2a, Acot9, Ptpn1, Samm50, AY036118, Kmt2e, Rpl37a, Rpl36, Atp5mk, Msmo1, Tlr1, Rpl22, Blvrb, Fcgr3, Kcnj10, Psmb3,
Gm6788, Snrpg, Nme2, Pex2, Uqcr11, Chchd1, Fyb1, Lamtor5, Rpl34, Hnrnpa2b1, 6820431F20Rik, Vdac3, Hmgn1, Prdx5, Hmgcs1, Gmfg, Lamp5, Plbd1, Frg1, Pdcd5, Pitpnm1, Sh3bp2, Fez2, Rps16-ps2, Ndufb3,
Rpl17-ps10, AU020206, Rps23, Ndufs7, Eif4a2, Rps24, Cstf2t, Pf4, Atf1, Txnip, Ndufs3, Tmem176a, Lst1, Atp5f1e, Utp3, Elovl1, Rps27a, LOC100504949, Asah1, Snrpe, Id3, Ms4a6b, Prr13, Sem1, Rpl31-ps12,
Hint1, Ncf4, Dram2, Wtap, Creg1, Ctsh, Ly6c1, Ndufb5, Ifi27l2b, Psmb8, Eif3f, Gpd2, Mesd, Ptpn18, Igtp, D17H6S56E-5, Clec2d, Ms4a6d, Pnp2, Iscu, Pla2g15, S100a9, Ndufa8, Rps11, Dazap2,
Rpl35, Ppp1cc, Zbtb18, Ctsz, Atp5pf, Tmed10, Akr1a1, Nfe2l1, Snx20, Ndufb10, Ski, Kcnn4, Icosl, Vti1b, Rps12, Evi2b, Rpl11, Hsbp1, Eif4h, Tgs1, Tmem176b, Rpl10a, Med8, LOC100044627, Cyfip1,
Gm6402, Ndufb9, Sumo1, Atp5me, Mdh2, Rps10, Apobec1, Srp9, P2rx4, Gm19579, Gm13430, Gpr84, Ndufv2, Tuba1a, Slc31a2, Gm5805, Scand1, B230219D22Rik, Tmem140, Rps29, Nt5c, Timm17a, Ero1a, Svbp, Ywhab,
Tbca, Gbp8, Themis2, Taldo1, Rab14, Rpl18, Arf6, H2-T23, Ifngr2, Snx17, Clptm1l, Chmp2a, Ifi27l2a, Ccz1, Psme2, Edf1, Ndufa3, Gpr65, Rpn1, Cox4i1, Bst2, Sdhb, Ndufb4, Rps27rt, GM19558,
Vps28, Cox7a2, Psma7, Hps3, Aimp1, Rab5c, Rplp2, Rpl36al, Gm3150, Spi1, P2ry6, Otulinl, Capza2, BC017643, Uqcrc2, Use1, Cpsf1, Polr2k, Cst3, Rpl37rt, Sema4a, Ndufa2, Ndufa13, Rps28, Ncf1,
Ndufb11, AW112010, Rsph3b, Naca, Psma3, Atp5pd, Cox5a, Ly6a, Ndufa5, Gm12191, Rps8, Rps18-ps6, Golga7, Rpl19, Slc35b1, Icam1, Fam32a, Tsen34, Emc3, Aif1, Tmem160, Ndufc1, LOC630855, Magoh, Polr2d,
Apoe, Hvcn1, Mrpl27, Atp5mf, Smpdl3b, Ndufb7, Ube2g1, Gm2710, Lgals1, Ptpn6, Nedd8, Acp2, Fermt3, Rps9, Tsc22d4, Rpl39, Pno1, Arrb2, Tmsb4x, Ms4a6c, Gm10335, Myo1f, Fau, Tor4a, Zfp526,
Bltp3a, Coro1a, Nupr1, Nfe2l2, Tspo, Eif3g, Rhog, Rpl13, S100a8, Psmc2, Rpl22l1, Cd302, Cdk9, Ndufs6, Raly, Tmed2, Bcl3, Plac8, Rps15, Mrpl32, Pycard, Prkcd, Rpl7, Stat1, Irgm2,
STXBP3A, Sar1b, Puf60, Pisd, Emc2, Pgd, Atp5pb, Gm10269, Psma5, Tmem243, Rpl17-ps9, Gm10221, Jtb, Psmc3, Ifnar2, Rps6, Gm10268, Cox6c, Ctla2b, Rpl38, Tgfbi, Rpl14, Srsf9, Rhoq, Mcfd2,
Mrfap1, Birc2, Sephs2, Saa3, Crbn, Gbp6, Rps7, Ldlrap1, Chchd2, Rpl26, Tma7, Gas5, Ndufa1, Znrd2, Ndufa6, Dram1, Hexb, Ndufb6, Cbfb, Cox7a2l, Pacsin2, Psmb9, Syngr2, Sec61g, Ndufb8,
Tspan14, Cmtm6, Ikbke, Rpl35a, Ndufs8, Mrps18c, Calm1, Snrpd2

Study: GDS1465
